# tetrahydroalstonine-6209

Organism: Homo sapiens
Source: Harmonizome dataset CMAP Signatures of Differentially Expressed Genes for Small Molecules
Set type: small molecule perturbation
Association: gene-small molecule associations by differential expression of gene following small molecule perturbation
Measurement: gene expression by microarray

Increased expression (99):
ERAP1 IDI2-AS1 CREM SH3BP2 PEX7 AQR HLA-DQB1 CCDC170 USP2 PRELID3A LONP2 UTRN CEP104 BTBD2 FER GUSBP3 FGFR2 GNG4 RAD52 ZNF34 LSM14B IGF1R TTLL5 AHI1 ASPHD1
TREX1 AKR1C1 DLX2 NADK TCTA GRB10 IKZF5 TBC1D1 MED15 ZBTB43 FGD6 ZNF813 HLA-J PDHA1 CYP1B1 WDR76 TMEM259 SAPCD1 ZNF778 DNAH3 RNF24 MST1 GAL CAVIN1 TMEFF1
TFPI APLP1 DNM1 CHD1 AKT3 CYP1A1 SEMA3B ATM AAMDC ALDH1A3 PCDHB3 PDE12 LIME1 SLC7A11 NEDD9 GOLGA8B TANK FKBP8 NMT2 BICRA ATAD5 MOCS1 AP1S1 PLAA UPP1
TAP1 PPP3R1 ZSCAN12 QKI CUL4B IGHG1 INSR GOSR1 NEURL1 MID1 SUMO1 SCN1B HIRA PCYT1A TMEM63A P2RY6 SP1 AFF4 SLC39A7 IP6K1 ZNF589 ACOX3 PGP THRAP3

Decreased expression (98):
ABHD14A, ANKRD36, ARHGAP45, ARMC6, ASH1L, AXIN1, C10orf88, C5, CCDC85C, CCNT1, CCS, CFD, CHST12, CIC, CLDN15, COG4, CRBN, CTAGE9, CUEDC1, DNA2, DOCK1, E4F1, EFNA3, EIF5A2, ELOVL4,
ENTPD5, FAM30A, FBXO31, FOXRED2, FPGS, FSTL3, GDAP1, GTPBP2, HLA-DRB1, HOXC10, IL17RA, IL17RB, INTS9, JMJD4, KDM5C, KLHL26, KRT13, LOC202181, LRRC20, LY6D, MEIS2, MITF, MKNK1, MRNIP, MRPL52,
MSANTD2, MXD3, MYL5, NDE1, NES, NKAIN1, NSUN3, NUDT1, ODF2, ONECUT2, PCBP4, PCSK7, PIP5K1C, PMM1, PMP22, PTDSS2, PTGES2, RAB3IL1, RAD54L2, RAPGEFL1, REEP4, RIGI, RPL23AP7, SGK1, SGTA,
SHARPIN, SIRAL2, SLC10A3, SLC12A8, SMCO4, SNRNP35, SOX12, SUSD4, SYNGR3, TMC7, TMEM62, TRAPPC11, TRAPPC6A, TRIM25, TRMT13, TRNAU1AP, WDCP, ZC3H12A, ZFHX3, ZMAT5, ZNF574, ZNF586, ZNF787
